Organism: Homo sapiens
Source: Harmonizome dataset LINCS L1000 CMAP CRISPR Knockout Consensus Signatures
Set type: gene perturbation
Association: gene-gene associations by differential expression of gene A following perturbation of gene B
Measurement: gene expression by L1000 assay

Increased expression (250):
LSM5, S100A8, ADI1, MGP, TM4SF1, RPS4Y1, MAP7, ALDH1A1, KRT15, NELL1, IKBKE, NTRK2, MYH11, SFRP1, FABP4, TFPI2, RGS5, TFF3, NMU, POSTN, MET, GOLGA8A, AREG, TACSTD2, NOTCH2,
OLFM4, VWF, COL15A1, NETO2, SGK1, CITED2, GRIA2, ADGRF5, SCGB2A2, EPCAM, HK2, DOCK9, ALCAM, VTCN1, ADAMTS1, AZGP1, SPRR2B, GNG11, LY96, SORBS2, PFDN4, RPS6KA2, PLCB4, TGFBR2, CEACAM6,
SRGN, MMP7, MAOA, ZNF589, EIF1AY, S100A12, NBPF10, SERPINB5, MAF, TAGLN, COL14A1, LUM, S100A9, MPO, DPYSL3, CHSY1, CREB3L2, KDM5A, NDNF, IRS1, SOCS1, TFPI, SCARB2, YME1L1, LRP2,
ELF5, SCD5, SMURF2, NFIB, GLIPR1, EFNB2, CEP170, CEACAM5, RND3, BAZ2B, LIMCH1, A2M, LGALS4, APOLD1, GRK5, NEAT1, KDM5D, SPINK1, SLC6A14, LSM8, KANK1, DYNC1LI2, ZDHHC11, KRT23, MAD2L1,
CXCL8, TBL1XR1, GATA6, MAGEA3, HHEX, BTF3P11, SVIL, DMTF1, EGR1, CASP10, DLD, CRK, CMAHP, RNF128, MALL, LONP2, GIMAP4, SCGB1D2, KRT6B, NPR3, EML4, CTNNAL1, WSB1, IGFBP5, DUOX2,
KRT18, MT1E, CXCL1, RABEP2, LMO3, CD163, CANX, COXFA4L2, HOPX, PHACTR2, GPNMB, TMEM45A, NCOA3, EXT1, C3AR1, GTF2H5, KRT17, CDH5, SYNCRIP, COL3A1, GATAD2A, PUS7, NNT, RAPGEF5, CD93,
LUC7L2, LTBP2, EPS8, KRT8, CAVIN1, RUFY3, ZWINT, PODXL, SPRR1B, CUX1, ANXA10, BMI1, LMAN1, MSN, NOTCH2NLA, BBX, PRDX2, PTPRN2, CALD1, EDEM3, MOK, CYP27B1, DAB2, NEMP1, RGS13,
TOX3, JCHAIN, PEBP1, TMEM158, DCBLD2, MFSD1, RHOBTB1, DLG1, NAV2, ITPRID2, KRCC1, NTS, MDFIC, KRT19, CCNA2, HSBP1, TIMP1, PDZRN3, CLEC2B, LYZ, DACH1, HECA, SS18, CDKN2A, TMEM204,
MYO1B, SAP30, ATP6V0E2, SERPINB1, TARS1, GPRASP1, SASH1, FBP1, STC1, TASOR2, TRIM44, CEP55, PPA2, MS4A4A, DCT, HIPK3, CREM, ZHX2, ZMYND11, TXN, ABLIM1, PMP22, SRSF10, NKTR, COXFA4,
VEGFC, C21orf91, PMEL, LXN, PDSS1, ANP32E, KAT6B, DPP4, AVL9, DDX10, ROPN1B, SLC39A6, DYNLL1, PUM2, C1QB, MEOX1, PRP4K, VSIG4, KDM3B, NPTX1, ZBTB20, VNN1, SEMA6A, RPS27L, SYNJ2

Decreased expression (249):
ABHD4, STK10, NFKBIE, MYBPC1, SIRT3, CNPY3, PEG10, CHKB, IKZF1, MSMB, IFITM1, ITM2C, MEN1, SNAP25, CYCS, XIC, SGCE, MUC16, CRELD2, CHP1, TNNT1, NPTX2, GSDME, SPON1, LCP1,
BLVRB, RELB, LYPD1, TCTA, CCNF, DUSP2, ASS1, KIF2C, MUC5B, STUB1, FOXG1, ACTA1, ATF3, SRC, KRT81, PACSIN2, IRF1, PRUNE2, ELF3, LSP1, IL2RG, CHRDL1, PRR5, HSPA2, EMX2,
ATF4, ZW10, RGS1, CCR7, DHRS2, CPT1A, TNNC1, H1-0, BAALC, COQ8A, BCL3, STEAP1, PIR, KLF10, AHCY, GPX4, S100P, PCSK1N, HSDL2, CKM, FGFR3, PITPNC1, CRIP1, CGRRF1, POLR1D,
SYBU, GNAO1, MSRB1, MPHOSPH8, PRKCQ, EEF1A2, SLC25A6, USP18, PTGES, TPM2, ZNF331, SASH3, DDX11, DNTT, RFC2, TNFAIP2, CA2, MYL1, PPP1R1A, PLCB1, RNH1, MAP2K2, RABAC1, H1-2, SLC2A1,
HSPB1, PTGER3, TMPRSS4, AKAP8L, CD81, CLDN10, SCO2, DLK1, ADGRG2, PLXNB2, TNNI2, CLU, CLIP2, CCL5, MB, BID, HMG20B, DKK1, BSG, MEOX2, TUBB2B, LMCD1, KLHL41, HOMER2, TNIP1,
CALML5, TNFAIP3, LAMP5, MYL2, GET3, SLC2A5, ABHD17A, NVL, RPS6KA1, THY1, RBM38, SLN, H1-10, PQBP1, DES, TUBB2A, GLRX5, GRWD1, JADE3, MAD1L1, TFRC, POPDC3, RHOC, CBR3, HILPDA,
LIMS1, LY6E, PYGM, IL15, LGALS9, PF4, SH3GLB2, CA3, NLGN4X, IFITM2, TP53I3, LIMK2, DAPK1, MAFF, PDZD2, APOBEC3G, HSPA8, ACSF2, PDE4DIP, LGALS3, GPX7, GUK1, BAMBI, MYH2, ARHGAP26,
ETV5, SIK1, DOK5, MREG, VEGFA, KAZN, FAM107A, TRIB2, RAB9A, SST, DHDDS, CD8A, MSX1, CLEC11A, EYA2, SPOCK2, COPE, SCGB2A1, VWA5A, GPC3, GNB2, THBS4, EIF4E2, MMP19, PPIE,
HAUS4, JUNB, CAMK2N1, TKTL1, MEIS1, SCNN1A, TCEAL2, RTN2, VPS37B, SERPINH1, PSMD8, MRPS18A, MATN2, TAPBP, IDH2, SAP18, MRPL2, CTH, SH3BGR, ABCC4, PRMT1, TUBB4A, PLEKHF2, PIM1, C1QTNF3,
H2AC25, POLR2I, TSPAN15, KLHDC3, MX1, ALAS2, TNNC2, EHBP1L1, TMOD1, IRF5, TARP, SNRNP25, ALDH4A1, TPRA1, COCH, SCAND1, HACD1, SPRED2, MLF1, RIC8A, SLC1A5, AFP, MAGT1, GPX1

Gene set: RDH14
retinol dehydrogenase 14 (all-trans/9-cis/11-cis).  (NCBI Entrez Gene Database, 57665)
Link: https://ncbi.nlm.nih.gov/gene/57665
